CPC005 A375 6H-calyculin a-10.0
Homo sapiens, Enrichr library LINCS L1000 Chem Pert

Set type: genes differentially expressed after treatment with a drug or compound
Resource: https://clue.io/

Up-regulated or higher (71):
ZNHIT3, ITGB6, DOCK9, NUP85, DDX31, PPCDC, ZNF79, PAGR1, SERPINB13, TCP10L3, VIPAS39, AJAP1, C11orf71, ARHGAP33, ZNF787, TALDO1, DNAJC6, ALDH3A1, ITSN2, ARHGAP25, ADAMTS8, CHCHD7, DICER1, MTCL1, NPY,
COCH, GTF2E2, PLCE1, ABHD2, PTPRF, HAVCR1, CDC14A, TCF20, ZNF629, CCHCR1, BIN3, EN1, IL17RC, ZNHIT2, APEX1, CASP6, TANC2, DNAJC16, FMO2, PRDM16, LRP3, PTGDR, AAK1, HEMK1, CLCNKB,
ZNHIT6, DCAF11, GPR22, BAHCC1, USP29, DTNA, ARHGAP35, AQP1, BTF3P11, CEP76, EMC7, CPD, ZNF783, CRYGC, MAPKBP1, CAP2, CTBP2, PTPN21, PHKB, PPFIBP2, ATP6V0C

Down-regulated or lower (26):
- ANKRD12 (ankyrin repeat domain 12)
- COMT (catechol-O-methyltransferase)
- FZD7 (frizzled class receptor 7)
- XPNPEP1 (X-prolyl aminopeptidase 1)
- TARBP1 (tRNA guanosine 2 -O-methyltransferase TARBP1)
- PLSCR1 (phospholipid scramblase 1)
- ASAP3 (ArfGAP with SH3 domain, ankyrin repeat and PH domain 3)
- DLK2 (delta like non-canonical Notch ligand 2)
- ARHGEF3 (Rho guanine nucleotide exchange factor 3)
- CDHR1 (cadherin related family member 1)
- ABCE1 (ATP binding cassette subfamily E member 1)
- ASGR2 (asialoglycoprotein receptor 2)
- ANKRA2 (ankyrin repeat family A member 2)
- MAP4K4 (mitogen-activated protein kinase kinase kinase kinase 4)
- ATP2A3 (ATPase sarcoplasmic/endoplasmic reticulum Ca2+ transporting 3)
- AP4E1 (adaptor related protein complex 4 subunit epsilon 1)
- MVB12B (multivesicular body subunit 12B)
- CMAS (cytidine monophosphate N-acetylneuraminic acid synthetase)
- BMP1 (bone morphogenetic protein 1)
- FRMPD4 (FERM and PDZ domain containing 4)
- PRKACA (protein kinase cAMP-activated catalytic subunit alpha)
- ETV4 (ETS variant transcription factor 4)
- ARRB2 (arrestin beta 2)
- PSME1 (proteasome activator subunit 1)
- ELK1 (ETS transcription factor ELK1)
- CLDN11 (claudin 11)
